CPC008 VCAP 6H-geldanamycin-10.0
Homo sapiens, Enrichr library LINCS L1000 Chem Pert

Set type: genes differentially expressed after treatment with a drug or compound
Resource: https://clue.io/

Up-regulated or higher (143):
- DVL1 (dishevelled segment polarity protein 1)
- PRKCQ (protein kinase C theta)
- FNBP1 (formin binding protein 1)
- AMZ2 (archaelysin family metallopeptidase 2)
- NQO2 (N-ribosyldihydronicotinamide:quinone dehydrogenase 2)
- RFX1 (regulatory factor X1)
- ZXDC (ZXD family zinc finger C)
- C2CD5 (C2 calcium dependent domain containing 5)
- GNG5 (G protein subunit gamma 5)
- HSPH1 (heat shock protein family H (Hsp110) member 1)
- SIKE1 (suppressor of IKBKE 1)
- GTSE1 (G2 and S-phase expressed 1)
- JUN (Jun proto-oncogene, AP-1 transcription factor subunit)
- ACTB (actin beta)
- STXBP2 (syntaxin binding protein 2)
- ZW10 (zw10 kinetochore protein)
- HNRNPH2 (heterogeneous nuclear ribonucleoprotein H2)
- RBM15B (RNA binding motif protein 15B)
- PPIL2 (peptidylprolyl isomerase like 2)
- ATRAID (all-trans retinoic acid induced differentiation factor)
- HSD17B11 (hydroxysteroid 17-beta dehydrogenase 11)
- ADGRB1 (adhesion G protein-coupled receptor B1)
- AKAP8L (A-kinase anchoring protein 8 like)
- SOX11 (SRY-box transcription factor 11)
- BSPRY (B-box and SPRY domain containing)
- ATP8B3 (ATPase phospholipid transporting 8B3)
- MELK (maternal embryonic leucine zipper kinase)
- NREP (neuronal regeneration related protein)
- ATG4B (autophagy related 4B cysteine peptidase)
- CRY2 (cryptochrome circadian regulator 2)
- CYP2J2 (cytochrome P450 family 2 subfamily J member 2)
- MNAT1 (MNAT1 component of CDK activating kinase)
- PRKAG2 (protein kinase AMP-activated non-catalytic subunit gamma 2)
- CYP2W1 (cytochrome P450 family 2 subfamily W member 1)
- CEP72 (centrosomal protein 72)
- CRTC3 (CREB regulated transcription coactivator 3)
- BLK (BLK proto-oncogene, Src family tyrosine kinase)
- CCL25 (C-C motif chemokine ligand 25)
- EDA2R (ectodysplasin A2 receptor)
- SPACA9 (sperm acrosome associated 9)
- COL11A2 (collagen type XI alpha 2 chain)
- SSTR3 (somatostatin receptor 3)
- ARID5A (AT-rich interaction domain 5A)
- RFPL2 (ret finger protein like 2)
- PRX (periaxin)
- GDI2 (GDP dissociation inhibitor 2)
- SOD2 (superoxide dismutase 2)
- UBE3B (ubiquitin protein ligase E3B)
- ADAM10 (ADAM metallopeptidase domain 10)
- PSORS1C2 (psoriasis susceptibility 1 candidate 2)
- PTMA (prothymosin alpha)
- CSHL1 (chorionic somatomammotropin hormone like 1)
- BAHD1 (bromo adjacent homology domain containing 1)
- RITA1 (RBPJ interacting and tubulin associated 1)
- SPINK2 (serine peptidase inhibitor Kazal type 2)
- GYG2 (glycogenin 2)
- HSP90B1 (heat shock protein 90 beta family member 1)
- H3C11 (H3 clustered histone 11)
- IFI44L (interferon induced protein 44 like)
- ABCC2 (ATP binding cassette subfamily C member 2)
- DDX4 (DEAD-box helicase 4)
- PLXNA1 (plexin A1)
- CDIPT (CDP-diacylglycerol--inositol 3-phosphatidyltransferase)
- DNAJC6 (DnaJ heat shock protein family (Hsp40) member C6)
- AMACR (alpha-methylacyl-CoA racemase)
- AKAP9 (A-kinase anchoring protein 9)
- COQ8A (coenzyme Q8A)
- SKIC2 (SKI2 subunit of superkiller complex)
- RPA1 (replication protein A1)
- PLXDC1 (plexin domain containing 1)
- PTGDR (prostaglandin D2 receptor)
- CENPC (centromere protein C)
- CD40 (CD40 molecule)
- REEP4 (receptor accessory protein 4)
- NPEPL1 (aminopeptidase like 1)
- ACKR4 (atypical chemokine receptor 4)
- COPS7A (COP9 signalosome subunit 7A)
- ASIC2 (acid sensing ion channel subunit 2)
- CFLAR (CASP8 and FADD like apoptosis regulator)
- SMG7-AS1 (SMG7 antisense RNA 1)
- EML3 (EMAP like 3)
- SQLE (squalene epoxidase)
- CYB5B (cytochrome b5 type B)
- IGHM (immunoglobulin heavy constant mu)
- RRP8 (ribosomal RNA processing 8)
- CDHR1 (cadherin related family member 1)
- EZH1 (enhancer of zeste 1 polycomb repressive complex 2 subunit)
- TPM1 (tropomyosin 1)
- CCR3 (C-C motif chemokine receptor 3)
- APBB2 (amyloid beta precursor protein binding family B member 2)
- ZXDB (zinc finger X-linked duplicated B)
- HEG1 (heart development protein with EGF like domains 1)
- STX1A (syntaxin 1A)
- POLG2 (DNA polymerase gamma 2, accessory subunit)
- MPC2 (mitochondrial pyruvate carrier 2)
- ATP11B (ATPase phospholipid transporting 11B (putative))
- PHGDH (phosphoglycerate dehydrogenase)
- EPOR (erythropoietin receptor)
- CPA4 (carboxypeptidase A4)
- MVB12B (multivesicular body subunit 12B)
- TCF7 (transcription factor 7)
- ERLIN1 (ER lipid raft associated 1)
- ZNF586 (zinc finger protein 586)
- TMEM97 (transmembrane protein 97)
- CALM1 (calmodulin 1)
- NKAPD1 (NKAP domain containing 1)
- RPL18 (ribosomal protein L18)
- STIMATE (STIM activating enhancer)
- CNGB3 (cyclic nucleotide gated channel subunit beta 3)
- SERPINB13 (serpin family B member 13)
- KIF15 (kinesin family member 15)
- ARID1A (AT-rich interaction domain 1A)
- COL8A2 (collagen type VIII alpha 2 chain)
- KLHL21 (kelch like family member 21)
- CHRNA9 (cholinergic receptor nicotinic alpha 9 subunit)
- CCPG1 (cell cycle progression 1)
- EIF2D (eukaryotic translation initiation factor 2D)
- CRLF2 (cytokine receptor like factor 2)
- LOXL1 (lysyl oxidase like 1)
- CNTN1 (contactin 1)
- URI1 (URI1 prefoldin like chaperone)
- SLC3A2 (solute carrier family 3 member 2)
- PKLR (pyruvate kinase L/R)
- SLC22A1 (solute carrier family 22 member 1)
- VCAN (versican)
- MAIP1 (matrix AAA peptidase interacting protein 1)
- APOE (apolipoprotein E)
- ASRGL1 (asparaginase and isoaspartyl peptidase 1)
- PPARG (peroxisome proliferator activated receptor gamma)
- CRISP3 (cysteine rich secretory protein 3)
- AURKA (aurora kinase A)
- DICER1 (dicer 1, ribonuclease III)
- RREB1 (ras responsive element binding protein 1)
- CD80 (CD80 molecule)
- SPPL2B (signal peptide peptidase like 2B)
- ADH5 (alcohol dehydrogenase 5 (class III), chi polypeptide)
- GNG13 (G protein subunit gamma 13)
- PODXL (podocalyxin like)
- HNRNPA3 (heterogeneous nuclear ribonucleoprotein A3)
- GRID2 (glutamate ionotropic receptor delta type subunit 2)
- TCF12 (transcription factor 12)
- NPRL3 (NPR3 like, GATOR1 complex subunit)
- CYLD (CYLD lysine 63 deubiquitinase)

Down-regulated or lower (40):
AGO2, AMN, ANKRD12, ANO10, AQP1, ARFIP1, ARHGAP19, ARL1, ATP6V1D, BCL6, BDH2, CAPG, CLDN11, COPZ1, CTSE, CUL1, DKK3, DLX4, EED, ENDOU, FKBP1A, FOLH1, FZD7, GABRG2, H2AC6,
HFE, HIP1R, HMOX1, IFT74, IKBKE, IL1B, KRT6A, KRT85, PRPF18, RAB3GAP2, RGS10, SERPINA6, TERF2IP, ZNF10, ZSCAN32
